Organism: Homo sapiens
Source: Harmonizome dataset Tahoe Therapeutics Tahoe 100M Perturbation Atlas
Set type: drug perturbation
Association: gene-drug perturbation associations by differential expression of gene following drug perturbation
Measurement: gene expression by RNA-seq

Increased expression (100):
PDE4D, COL8A1, RPS12, RPS2, DST, COL4A6, COL4A5, MT2A, EFNA5, RPL26, RPS3, RPL9, RPS17, DCBLD2, UNC5D, KYNU, NHS, CDH11, RPL35A, FMNL2, RPL36, DISP1, PRKAA2, NEK7, CTSC,
TPM3, DPY19L1, TXNIP, SPOCK1, SMOC1, RPL21, BCAR3, MBD5, IFIT2, RPS8, SORBS2, RPL23, CSGALNACT1, PDE7B, NR3C1, ZNF292, FNDC3B, LAMC1, MYO10, PSD3, RPS23, TRIO, BMERB1, PDE10A, MFF,
MAML3, RPS13, SNCA, RPS6, SCARA5, ARHGAP29, ATXN1, ARHGAP12, CSNK1A1, CAMSAP2, RPL37A, ARHGEF28, GOLGA4, TGFBR1, RPL5, RTN1, ACAP2, PTPRM, TENM2, PPFIBP1, MPP2, UTY, RNF145, LUC7L3, ATXN7,
RPL19, CAB39, MACROD2, TBC1D5, EPHA4, DNER, GLCCI1, ALPK2, SON, USP9X, PRKCE, KDM6A, RABGAP1L, MFSD12, RPL18, RSPO3, FBXL17, SET, ACTN4, CACNA2D3, RPLP2, ETV1, BMPER, PLEKHA5, PRG2

Decreased expression (100):
- CD55 (CD55 molecule (Cromer blood group))
- FN1 (fibronectin 1)
- VIM (vimentin)
- HSP90B1 (heat shock protein 90 beta family member 1)
- CYP1B1 (cytochrome P450 family 1 subfamily B member 1)
- PTMA (prothymosin alpha)
- CDH13 (cadherin 13)
- HSP90AA1 (heat shock protein 90 alpha family class A member 1)
- ABL2 (ABL proto-oncogene 2, non-receptor tyrosine kinase)
- TPT1 (tumor protein, translationally-controlled 1)
- SMYD3 (SET and MYND domain containing 3)
- CANX (calnexin)
- TMSB10 (thymosin beta 10)
- IGFBP3 (insulin like growth factor binding protein 3)
- RPS24 (ribosomal protein S24)
- PITPNC1 (phosphatidylinositol transfer protein cytoplasmic 1)
- HSPD1 (heat shock protein family D (Hsp60) member 1)
- TBXT (T-box transcription factor T)
- BZW1 (basic leucine zipper and W2 domains 1)
- ANXA2 (annexin A2)
- SPAG9 (sperm associated antigen 9)
- NUCKS1 (nuclear casein kinase and cyclin dependent kinase substrate 1)
- TFPI2 (tissue factor pathway inhibitor 2)
- COL5A2 (collagen type V alpha 2 chain)
- PLCB1 (phospholipase C beta 1)
- HSPA5 (heat shock protein family A (Hsp70) member 5)
- ERC2 (ELKS/RAB6-interacting/CAST family member 2)
- SOX4 (SRY-box transcription factor 4)
- KPNB1 (karyopherin subunit beta 1)
- LMNA (lamin A/C)
- RPL37 (ribosomal protein L37)
- NCOA7 (nuclear receptor coactivator 7)
- DPP10 (dipeptidyl peptidase like 10)
- RPLP0 (ribosomal protein lateral stalk subunit P0)
- WARS1 (tryptophanyl-tRNA synthetase 1)
- IQGAP1 (IQ motif containing GTPase activating protein 1)
- GBE1 (1,4-alpha-glucan branching enzyme 1)
- SLC7A2 (solute carrier family 7 member 2)
- CD109 (CD109 molecule)
- ELL2 (elongation factor for RNA polymerase II 2)
- LOC102724023 (glutamine amidotransferase class 1 domain containing 3B)
- RPLP1 (ribosomal protein lateral stalk subunit P1)
- ADARB2 (adenosine deaminase RNA specific B2 (inactive))
- TMX4 (thioredoxin related transmembrane protein 4)
- IL6 (interleukin 6)
- GNAS (GNAS complex locus)
- CENPF (centromere protein F)
- HSP90AB1 (heat shock protein 90 alpha family class B member 1)
- TPM4 (tropomyosin 4)
- ATP2B1 (ATPase plasma membrane Ca2+ transporting 1)
- P3H2 (prolyl 3-hydroxylase 2)
- EIF3A (eukaryotic translation initiation factor 3 subunit A)
- MATR3 (matrin 3)
- MKI67 (marker of proliferation Ki-67)
- RPL7A (ribosomal protein L7a)
- SCD (stearoyl-CoA desaturase)
- KHDRBS1 (KH RNA binding domain containing, signal transduction associated 1)
- ERO1A (endoplasmic reticulum oxidoreductase 1 alpha)
- HLA-B (major histocompatibility complex, class I, B)
- TOP2A (DNA topoisomerase II alpha)
- S100A6 (S100 calcium binding protein A6)
- LRRFIP1 (LRR binding FLII interacting protein 1)
- CTSL (cathepsin L)
- CNOT2 (CCR4-NOT transcription complex subunit 2)
- CUX1 (cut like homeobox 1)
- FOXC1 (forkhead box C1)
- POTEF (POTE ankyrin domain family member F)
- AGAP1 (ArfGAP with GTPase domain, ankyrin repeat and PH domain 1)
- ITGB1 (integrin subunit beta 1)
- PRRC2C (proline rich coiled-coil 2C)
- RASSF8 (Ras association domain family member 8)
- SLC16A6 (solute carrier family 16 member 6)
- IFIH1 (interferon induced with helicase C domain 1)
- ATP5F1B (ATP synthase F1 subunit beta)
- SRGN (serglycin)
- RABGEF1 (RAB guanine nucleotide exchange factor 1)
- TMSB4X (thymosin beta 4 X-linked)
- BTG1 (BTG anti-proliferation factor 1)
- PKM (pyruvate kinase M1/2)
- KDM3A (lysine demethylase 3A)
- RSL1D1 (ribosomal L1 domain containing 1)
- EIF1 (eukaryotic translation initiation factor 1)
- HNRNPA1 (heterogeneous nuclear ribonucleoprotein A1)
- PDE3A (phosphodiesterase 3A)
- RBMS3 (RNA binding motif single stranded interacting protein 3)
- ESM1 (endothelial cell specific molecule 1)
- CD44 (CD44 molecule (IN blood group))
- ZC3HAV1 (zinc finger CCCH-type containing, antiviral 1)
- P4HA1 (prolyl 4-hydroxylase subunit alpha 1)
- GAPDH (glyceraldehyde-3-phosphate dehydrogenase)
- HSPA9 (heat shock protein family A (Hsp70) member 9)
- INHBA (inhibin subunit beta A)
- SH3KBP1 (SH3 domain containing kinase binding protein 1)
- NAMPT (nicotinamide phosphoribosyltransferase)
- TFPI (tissue factor pathway inhibitor)
- FTH1 (ferritin heavy chain 1)
- SQSTM1 (sequestosome 1)
- KMT2C (lysine methyltransferase 2C)
- TM4SF1 (transmembrane 4 L six family member 1)
- VDAC1 (voltage dependent anion channel 1)

Set: Pyridoxine_NCI-H460
Pyridoxine perturbation in NCI-H460 cell line (Tahoe Therapeutics)
